Organism: Homo sapiens
Source: Harmonizome dataset Carcinogenome Chemical Perturbation Carcinogenicity Signatures
Set type: small molecule perturbation
Association: gene-small molecule perturbation associations by differential expression of gene following small molecule perturbation
Measurement: gene expression by L1000 assay

Increased expression (3):
TNIP1, MCOLN1, NUCB2

Decreased expression (5):
ADH5, MRPL12, PROS1, CRK, CIAPIN1

Gene list: CRCGN015_HEPG2_48H:O04
UnTrt perturbation at 48 h in HEPG2 (Carcinogenome)
